# CRCGN016_MCF10A.TP53.M_24H:H21

Organism: Homo sapiens
Source: Harmonizome dataset Carcinogenome Chemical Perturbation Carcinogenicity Signatures
Set type: small molecule perturbation
Association: gene-small molecule perturbation associations by differential expression of gene following small molecule perturbation
Measurement: gene expression by L1000 assay

estriol 11.33 um perturbation at 24 h in MCF10A.TP53.M (Carcinogenome)

Increased expression (33):
PLCB3, C2CD2, ABHD6, PCK2, IGHMBP2, FADS2, STK10, ACLY, GFOD1, CETN3, SOCS2, MTA1, RHBDF2, CCDC85B, LRFN4, USP5, DENND2D, GAS6, LGALS7B, SPAG4, MVD, ZNF282, PSORS1C2, KRTAP5-2, TNFRSF1B,
KCNK7, DHCR7, USP7, U2AF2, MAN2A1, PDCD1, EDN2, ARID3B

Decreased expression (41):
- DYNLT3 (dynein light chain Tctex-type 3)
- PSMB8 (proteasome 20S subunit beta 8)
- POLR2I (RNA polymerase II subunit I)
- COG7 (component of oligomeric golgi complex 7)
- ENOPH1 (enolase-phosphatase 1)
- CCNB1 (cyclin B1)
- ATF5 (activating transcription factor 5)
- FOS (Fos proto-oncogene, AP-1 transcription factor subunit)
- ANXA2 (annexin A2)
- TBCB (tubulin folding cofactor B)
- PSMB9 (proteasome 20S subunit beta 9)
- STAT1 (signal transducer and activator of transcription 1)
- SGK1 (serum/glucocorticoid regulated kinase 1)
- HSPA1A (heat shock protein family A (Hsp70) member 1A)
- COX6B1 (cytochrome c oxidase subunit 6B1)
- MT2A (metallothionein 2A)
- ANKRD10 (ankyrin repeat domain 10)
- CEBPG (CCAAT enhancer binding protein gamma)
- TRMT2B (tRNA methyltransferase 2B)
- UBFD1 (ubiquitin family domain containing 1)
- RGS2 (regulator of G protein signaling 2)
- RBM42 (RNA binding motif protein 42)
- ZNF652 (zinc finger protein 652)
- HHEX (hematopoietically expressed homeobox)
- SDHAF1 (succinate dehydrogenase complex assembly factor 1)
- RBMS2 (RNA binding motif single stranded interacting protein 2)
- SLC39A7 (solute carrier family 39 member 7)
- GPATCH1 (G-patch domain containing 1)
- SELE (selectin E)
- ZFYVE16 (zinc finger FYVE-type containing 16)
- TMEM147 (transmembrane protein 147)
- NPIPA6 (nuclear pore complex interacting protein family, member A6)
- CPPED1 (calcineurin like phosphoesterase domain containing 1)
- TEP1 (telomerase associated protein 1)
- MT1X (metallothionein 1X)
- HIRA (histone cell cycle regulator)
- ETNK1 (ethanolamine kinase 1)
- FXYD3 (FXYD domain containing ion transport regulator 3)
- CAPNS1 (calpain small subunit 1)
- GDF15 (growth differentiation factor 15)
- CSTA (cystatin A)
